Set: melanoma in situ UMLS CUI-C0346040 human GSE4587 sample 980
Species: Homo sapiens
Database: Enrichr library Disease Perturbations from GEO
Study: GSE4587
Set type: genes differentially expressed in disease samples or models against controls
Resource: http://www.ncbi.nlm.nih.gov/geo/

Up-regulated or higher (196):
ACTB ACTG1 ADAMDEC1 APOE ARG1 ARHGDIB ARPC1B B2M C1QA C1QC CALM2 CALML5 CARD18 CCL18 CCL19 CCL5 CCN1 CD2 CD3D CD52 CD63 CD74 CDK2AP1 CFL1 COLCA1
COTL1 COX6C COXFA4 CRABP2 CST3 CST6 CSTA CSTB CTSB CTSC CTSV CXCL10 CXCL9 CYAT1 CYTL1 DBI DCAF6 DCT EDNRB EEF1A1 EEF1A1P9 EGR2 EMP3 FABP5 FKSG49
FLG FTH1 FTL GBP1 GGCT GJB2 GJB6 GPM6A GPM6B GPR183 GPX3 GSTO1 GSTP1 GZMK H2AZ1 HLA-A HLA-B HLA-C HLA-DMB HLA-DPA1 HLA-DQA1 HLA-DRA HLA-DRB5 HLA-F HLA-G
HLA-J HPGD HSP90AB1 HSPA8 HUWE1 IFI16 IFI27 IFI30 IFITM1 IGHG2 IRF8 IVL KRT17 KRT6A KRT6B KRT6C KRTAP19-1 KRTDAP LAP3 LAPTM5 LCE3D LCP1 LDHB LGALS3BP LINC00520
LOC100133583 LYZ MALAT1 MARCKSL1 MIA MLANA MLPH MMP9 MSMO1 MT-ATP6 MT-CO1 MT-CO2 MT-ND3 MT-ND4 NDUFC2 NDUFS5 OAZ1 OPHN1 OVOS2P PFN1 PI3 PKM PLA2G2A PMEL PPIA
PRAME PRDX1 PSAP PSME2 PTGDS PTPRC QPCT RAB27A RAC2 RASEF RGS1 RGS2 RND3 RPL13AP6 RPL21 RPL23A RPL27 RPL27A RPL28 RPL32 RPL34 RPL37A RPL39 RPL41 RPL6
RPL9 RPS13 RPS18 RPS23 RPS24 RPS27 RPS29 RPS3A RPS7 S100A2 S100A7 S100A8 S100A9 SDCBP SELE SERPINB3 SERPINB4 SERPINE2 SGK1 SLC25A5 SNHG6 SNRPG SPRR1A SPRR1B SPRR2B
SPRR2G SPRR4 SRGN STAT1 TMA7 TMEM45A TMSB10 TMSB4X TPT1 TRAC TRBC1 TRIM22 TRMT112 TYR TYRP1 UBD UBL3 UGCG UQCRQ VCAM1 WARS1

Down-regulated or lower (403):
ABLIM1, ACSL1, ACTA2, ADD3, ADH1B, ADIPOQ, ADIRF, AHNAK, AHNAK2, AKR1C1, AKR1C3, ALDH2, ALDH3A2, ALDH9A1, ANP32B, ANXA1, ANXA2, ANXA2P2, ANXA4, ANXA8, AP3S1, APCDD1, AQP1, AQP3, ARL4A,
ARRDC4, ASS1, ATF4, ATP1B1, ATP1B3, ATP5F1B, AZGP1, BBOX1, BCL6, BEX3, BLCAP, BTG1, C19orf33, C5orf46, CA12, CA2, CAPNS2, CAV1, CAV2, CCDC3, CCDC80, CCL27, CCN5, CCNI, CD1A,
CD207, CD36, CD55, CD81, CD99, CDH1, CDIPT, CEBPA, CEBPB, CES1, CFD, CHMP3, CHP2, CHRDL1, CIRBP, CLDN1, CLEC3B, CNBP, COL15A1, COL17A1, COL1A1, COL1A2, COL21A1, COL3A1, COL4A1,
COL4A2, COL5A1, COL5A2, COL6A2, COL6A3, CPA3, CRIP1, CRISP3, CRYAB, CRYBG1, CS, CSDE1, CTHRC1, CTNNBIP1, CXADR, CXCL14, CYB5R3, CYBRD1, DCD, DCN, DEGS1, DHCR24, DLG5, DMKN, DPYSL2,
DSC1, DSC3, DSG1, DSP, DSTN, DUSP1, EEF1B2, EEF1D, EEF1G, EEF2, EEF2K, EGR1, EIF1, EIF2A, EIF3CL, EIF3D, EIF3E, EIF3F, EIF3H, EIF3L, EIF4A2, EIF4G2, EMP1, EMP2, EPPK1,
ERH, EXPH5, FABP4, FAU, FBL, FBLN1, FBN1, FCGBP, FGFR3, FHL1, FKBP5, FLG2, FN1, FOS, FOSB, FOXQ1, FSTL1, GABARAPL2, GATA3, GNG11, GOLGA6L5P, GOLGA8B, GOLGA8H, GSTM3, GTF2IP1,
H3-3B, HBA1, HEBP2, HIF1A, HK1, HLA-DQB2, HMGN2, HMGN3, HNRNPA1, HNRNPA3, HNRNPH1, HOPX, HOXC6, HSP90AA1, HSPA1A, HSPA1B, HTRA1, ID1, ID4, IFITM2, IGFBP3, IGFBP7, IL20RB, IL37, IMPDH2,
INAVA, INPP1, IRF2BPL, ISCU, ITGAV, ITM2A, ITM2B, JAG1, JUP, KARS1, KCTD12, KLF10, KLF4, KLF5, KLF6, KLK11, KRT1, KRT14, KRT15, KRT2, KRT5, KRT77, KTN1, LAMC1, LAMP1,
LAPTM4A, LCE1B, LCE2B, LEP, LGALS7B, LGALSL, LOC100505584, LONRF1, LORICRIN, LPL, LRP4, LTA4H, LY6D, LY6G6C, MAFB, MAL2, MAMDC2, MATN2, MFAP5, MGP, MIR1244-3, MKNK2, MMP2, MORF4L1, MRFAP1,
MT-CO3, MT-ND2, MT1E, MT1H, MT1HL1, MT1X, MT2A, MTCH1, MUCL1, MXRA5, MYADM, MYC, MYOF, NACA, NACA4P, NARS1, NBL1, NBPF14, NBPF15, NBPF9, NCOA4, NDRG1, NEAT1, NEURL1B, NFKBIA,
NISCH, NOP53, NORAD, NOTCH2, NOTCH2NLA, NPIPA1, NPIPB5, NPTN, NSA2, NUAK1, NUPR1, ODC1, OGFRL1, PABPC3, PAM, PCOLCE, PCYOX1, PDCD4, PDLIM1, PERP, PHB2, PIP, PKD1P1, PKP1, PLAGL1,
PLEKHA1, PLIN1, PLP2, PLPP1, PLPP3, PLS3, PM20D1, PNRC1, POSTN, PPIB, PPIC, PPL, PPP1CC, PPP1R14C, PROS1, PRXL2A, PTGS1, PTPRF, PTPRO, QARS, RAB25, RAC1, RELL1, RGS5, RPL10A,
RPL11, RPL12, RPL13, RPL15, RPL19, RPL22, RPL3, RPL35A, RPL36, RPL36A, RPL36AL, RPL4, RPL5, RPL7A, RPL8, RPS10, RPS14P3, RPS25, RPS26, RPS4Y1, RPS5, RPS6, RPS9, RPSA, RTN4,
S100A10, SASH1, SBSN, SCARA5, SCEL, SCGB1D2, SCGB2A2, SDC1, SDC4, SEC31A, SELENOW, SEPTIN10, SERINC1, SERINC5, SERPINA12, SERPINB2, SERPINB5, SERPINF1, SF3B1, SFN, SH3YL1, SHLD2, SIK1, SLC12A2, SLC25A6,
SLC38A2, SLPI, SLURP1, SMG1, SMPDL3A, SOWAHC, SPARC, SPSB3, SRSF5, SUMO2, TACSTD2, TAX1BP3, TCEAL4, TGFBI, TGFBR3, THBS2, TIMP3, TIPARP, TLCD3A, TMBIM1, TMEM167B, TMT1A, TNXB, TOB1, TOMM20,
TOMM7, TRIM29, TSC22D3, TSPAN13, TSPAN8, TUBA1A, TUBA4A, TUBB4B, TUFT1, TXNIP, UBE2E3, UBE4A, UQCRB, VAV3, VCAN, VDAC2, VPS51, WDR82, WEE1, WFDC5, WIF1, YBX3, ZBTB16, ZFP36, ZFP36L2,
ZNF273, ZNF721, ZNF750
